Gene list: LJP006 MCF10A 24H-gefitinib-0.37
Species: Homo sapiens
Database: Enrichr library LINCS L1000 Chem Pert
Set type: genes differentially expressed after treatment with a drug or compound
Resource: https://clue.io/

Up-regulated or higher (167):
ABLIM1, ACKR3, ADIRF, AHNAK, AHNAK2, AKR1C1, AKR1C2, ALDH5A1, ANXA4, AOPEP, APOD, ARL6IP5, ASPN, ASS1, ATP2B4, ATP9A, BCL6, BIRC3, BNIP3L, BTG1, C14orf132, C1R, C1RL, C1S, C3,
CALCOCO1, CAMLG, CAPN1, CBLB, CCNG2, CD24, CD47, CFB, CFD, CLU, CP, CRIP1, CRYAB, CSTA, CTSD, CXADR, CXCL5, CYP4B1, DCN, DDR1, DEFB1, DEPP1, DLG5, DNAJB2, DSP,
EFEMP1, EFNA1, ELF3, FABP4, FBLN1, FBLN2, FKBP1B, FOXC1, FXYD3, GAA, GLUL, GPNMB, GSN, GULP1, H2AC25, H2AC6, H2BC12, H2BC5, HCAR3, HIGD2A, ID1, IFI27, IFI6, IFITM1, IGFBP3,
IL1B, IL1R1, ISG15, ITGB4, JAG1, JUP, KDM5B, KLHL24, KRT13, KRT19, KRT23, KRT4, KRT6A, KYNU, LDOC1, LTBP3, MME, MMP7, MTSS1, MTUS1, MUC1, MX2, MXRA5, NDRG1, NEBL,
NR3C1, NUPR1, OPLAH, OPTN, ORAI3, OSMR, P4HTM, PBXIP1, PDCD4, PDGFD, PDZK1IP1, PI3, PIK3C2B, PLCB1, PNRC1, PPL, PRKAR2B, PROS1, PSME1, PTGES, PYCARD, RAB25, RAB40B, RAB5B, RABGAP1L,
RARRES1, RASGRP1, RASSF2, RFX5, RGS2, RND3, S100A14, S100A4, S100A7, S100A9, SCPEP1, SERPINA3, SERPINB3, SERPINF1, SH3YL1, SLC1A1, SLC38A2, SLPI, SOD2, SOX4, SPINT1, SPRR1B, STOM, SULF1, SYBU,
SYNE2, SYNPO, TCEAL4, TENT5A, TMEM45A, TPM2, TRIM22, TRIM29, TRIM8, TSC22D3, TXNIP, UBXN4, VPS13B, VTCN1, XIST, YPEL5, ZBTB16

Down-regulated or lower (146):
- NEK2 (NIMA related kinase 2)
- SMC4 (structural maintenance of chromosomes 4)
- CDCA3 (cell division cycle associated 3)
- NCAPD3 (non-SMC condensin II complex subunit D3)
- HMGA2 (high mobility group AT-hook 2)
- TOP2A (DNA topoisomerase II alpha)
- CCN1 (cellular communication network factor 1)
- TMEM158 (transmembrane protein 158)
- KIF15 (kinesin family member 15)
- PHGDH (phosphoglycerate dehydrogenase)
- GINS1 (GINS complex subunit 1)
- SERPINE2 (serpin family E member 2)
- IFRD2 (interferon related developmental regulator 2)
- IER3 (immediate early response 3)
- CSE1L (chromosome segregation 1 like)
- CDKN3 (cyclin dependent kinase inhibitor 3)
- RFC2 (replication factor C subunit 2)
- CDKN2C (cyclin dependent kinase inhibitor 2C)
- SUV39H1 (SUV39H1 histone lysine methyltransferase)
- CENPA (centromere protein A)
- DUSP2 (dual specificity phosphatase 2)
- ASPM (assembly factor for spindle microtubules)
- DDAH1 (dimethylarginine dimethylaminohydrolase 1)
- PCLAF (PCNA clamp associated factor)
- PTTG1 (PTTG1 regulator of sister chromatid separation, securin)
- ANP32E (acidic nuclear phosphoprotein 32 family member E)
- MCM5 (minichromosome maintenance complex component 5)
- EXO1 (exonuclease 1)
- CEP55 (centrosomal protein 55)
- MCM10 (minichromosome maintenance 10 replication initiation factor)
- EFHD2 (EF-hand domain family member D2)
- RRM2 (ribonucleotide reductase regulatory subunit M2)
- DTL (denticleless E3 ubiquitin protein ligase adapter)
- TTK (TTK protein kinase)
- LBR (lamin B receptor)
- HMMR (hyaluronan mediated motility receptor)
- CDCA8 (cell division cycle associated 8)
- SPP1 (secreted phosphoprotein 1)
- CDC20 (cell division cycle 20)
- CDK1 (cyclin dependent kinase 1)
- HJURP (Holliday junction recognition protein)
- CCNF (cyclin F)
- AURKA (aurora kinase A)
- TMPO (thymopoietin)
- CDC45 (cell division cycle 45)
- TPX2 (TPX2 microtubule nucleation factor)
- PRC1 (protein regulator of cytokinesis 1)
- HMGB2 (high mobility group box 2)
- MYBL2 (MYB proto-oncogene like 2)
- DONSON (DNA replication fork stabilization factor DONSON)
- RANBP1 (RAN binding protein 1)
- LIG1 (DNA ligase 1)
- KIF23 (kinesin family member 23)
- MCM6 (minichromosome maintenance complex component 6)
- MELK (maternal embryonic leucine zipper kinase)
- PSAT1 (phosphoserine aminotransferase 1)
- CDC25A (cell division cycle 25A)
- COTL1 (coactosin like F-actin binding protein 1)
- NCAPG (non-SMC condensin I complex subunit G)
- SPDL1 (spindle apparatus coiled-coil protein 1)
- TFF3 (trefoil factor 3)
- CENPU (centromere protein U)
- U2AF1 (U2 small nuclear RNA auxiliary factor 1)
- GLIPR1 (GLI pathogenesis related 1)
- TIPIN (TIMELESS interacting protein)
- CENPF (centromere protein F)
- SPAG5 (sperm associated antigen 5)
- SRM (spermidine synthase)
- NCAPH (non-SMC condensin I complex subunit H)
- NPY (neuropeptide Y)
- UBE2S (ubiquitin conjugating enzyme E2 S)
- SNRPB (small nuclear ribonucleoprotein polypeptides B and B1)
- STX1A (syntaxin 1A)
- TDP1 (tyrosyl-DNA phosphodiesterase 1)
- RAC2 (Rac family small GTPase 2)
- DBF4 (DBF4-CDC7 kinase regulatory subunit)
- GINS2 (GINS complex subunit 2)
- SPC25 (SPC25 component of NDC80 kinetochore complex)
- PLK1 (polo like kinase 1)
- FOXM1 (forkhead box M1)
- BIRC5 (baculoviral IAP repeat containing 5)
- EGR2 (early growth response 2)
- DUSP6 (dual specificity phosphatase 6)
- PHLDA2 (pleckstrin homology like domain family A member 2)
- CCNA2 (cyclin A2)
- MKI67 (marker of proliferation Ki-67)
- MCM4 (minichromosome maintenance complex component 4)
- TUBB4B (tubulin beta 4B class IVb)
- EZH2 (enhancer of zeste 2 polycomb repressive complex 2 subunit)
- CKS1B (CDC28 protein kinase regulatory subunit 1B)
- ASF1B (anti-silencing function 1B histone chaperone)
- NCAPG2 (non-SMC condensin II complex subunit G2)
- YKT6 (YKT6 vesicular SNARE protein)
- LMNB1 (lamin B1)
- SHCBP1 (SHC binding and spindle associated 1)
- MCM7 (minichromosome maintenance complex component 7)
- MCM2 (minichromosome maintenance complex component 2)
- DEPDC1 (DEP domain containing 1)
- PHLDA1 (pleckstrin homology like domain family A member 1)
- SMTN (smoothelin)
- NAV3 (neuron navigator 3)
- CCND1 (cyclin D1)
- DLGAP5 (DLG associated protein 5)
- NUSAP1 (nucleolar and spindle associated protein 1)
- FEN1 (flap structure-specific endonuclease 1)
- AURKB (aurora kinase B)
- STMN1 (stathmin 1)
- PARP2 (poly(ADP-ribose) polymerase 2)
- UAP1 (UDP-N-acetylglucosamine pyrophosphorylase 1)
- DUSP4 (dual specificity phosphatase 4)
- CCNB2 (cyclin B2)
- RFC3 (replication factor C subunit 3)
- UBE2C (ubiquitin conjugating enzyme E2 C)
- TMEM97 (transmembrane protein 97)
- GAL (galanin and GMAP prepropeptide)
- TRIP13 (thyroid hormone receptor interactor 13)
- KIF18B (kinesin family member 18B)
- ETV1 (ETS variant transcription factor 1)
- IGF2BP3 (insulin like growth factor 2 mRNA binding protein 3)
- MAD2L1 (mitotic arrest deficient 2 like 1)
- TACC3 (transforming acidic coiled-coil containing protein 3)
- CDC6 (cell division cycle 6)
- ELP5 (elongator acetyltransferase complex subunit 5)
- BUB1 (BUB1 mitotic checkpoint serine/threonine kinase)
- SLC20A1 (solute carrier family 20 member 1)
- MCM3 (minichromosome maintenance complex component 3)
- LMNB2 (lamin B2)
- MIS18A (MIS18 kinetochore protein A)
- KIF14 (kinesin family member 14)
- ESPL1 (extra spindle pole bodies like 1, separase)
- RAD51AP1 (RAD51 associated protein 1)
- FANCI (FA complementation group I)
- FOSL1 (FOS like 1, AP-1 transcription factor subunit)
- NDC80 (NDC80 kinetochore complex component)
- GTSE1 (G2 and S-phase expressed 1)
- KIF4A (kinesin family member 4A)
- SPRY2 (sprouty RTK signaling antagonist 2)
- ZWINT (ZW10 interacting kinetochore protein)
- KIF20A (kinesin family member 20A)
- CENPN (centromere protein N)
- NEIL3 (nei like DNA glycosylase 3)
- TYMS (thymidylate synthetase)
- MMP9 (matrix metallopeptidase 9)
- COL4A2 (collagen type IV alpha 2 chain)
- POLE2 (DNA polymerase epsilon 2, accessory subunit)
- POLR3G (RNA polymerase III subunit G)
